Gene set: 6hr dantrolene
Species: Rattus norvegicus
Database: Enrichr library TG GATES 2020
Set type: genes differentially expressed in rat or human cells and tissues after a compound
Resource: https://toxico.nibiohn.go.jp/english/

Genes (523):
Aamp, Aass, Abhd13, Abhd15, Abhd5, Abi2, Ablim3, Acly, Aco2, Actmap, Actn1, Adamts9, Adgrf5, Adh4, Adipor2, Akr7a3, Aldh18a1, Als2cl, Amigo3, Antxr2, Anxa3, Aox1, Aqp8, Arfgap3, Por,
Arhgap30, Arhgap42, Arhgap6, Arhgef19, Arrb1, Asl, Asrgl1, Atad3a, Atg13, Atp1b1, Atp2b2, Atp2c1, Bco1, Bet1l, Bfar, Bhlha15, Bhlhe40, Bmf, Bmp2k, Bnip1, C12h12orf76, C2cd2l, C5l1, C7h19orf25, Caprin2,
Card19, Carhsp1, Cars1, Ccdc134, Ccdc86, Ccl24, Ccnd1, Ccnd2, Ccnl2, Cd300a, Cd300c2, Cd5l, Cdc37l1, Cdca3, Cdk14, Cdkl4, Cdkn1a, Cdkn1b, Cemip, Cep104, Cep152, Cfap20, Cgn, Chchd7, Chmp1b,
Ciapin1, Cirbp, Cks1b, Cldn25, Clec4a1, Clec9a, Clic4, Cmip, Cmtm3, Cmya5, Cobl, Cog3, Coq8a, Coro1c, Cotl1, Cpap, Cpne8, Cpt1a, Cpt2, Cptp, Crat, Cry1, Cryl1, Ctsl, Cxcl14,
Cyp26b1, Cyp2j10, Cyp8b1, Dact2, Dcaf13, Dck, Dhcr7, Dhdds, Dhrs3, Dhx58, Dipk1c, Dipk2a, Dnaja3, Dnajb9, Dnajc12, Dtx4, Dut, Edem1, Ednrb, Eef1akmt2, Eepd1, Efna5, Egr1, Eif4ebp3, Elapor1,
Ell2, Entpd5, Eola1, Epb41, Erlin2, Ermard, Esrra, Etfrf1, Eva1a, Exo5, Exosc5, Ext1, Extl1, Fads1, Fads2, Fam149a, Fam167b, Fam229b, Farp1, Fasn, Fbrsl1, Fbxo46, Fdft1, Fem1a, Fen1,
Fermt2, Fgf1, Fgfr2, Fgr, Fkbp5, Flad1, Flii, Fmo2, Fmo3, Foxn2, Foxred1, Fut4, Fyb1, Fzr1, Galnt4, Gask1b, Gclc, Gclm, Gdf15, Gkap1, Gmppb, Gmps, Gnat1, Gnl2, Got1,
Gpcpd1, Gpd1l, Gprc5c, Grb10, Greb1l, Gucd1, Gucy1b2, Hacl1, Hamp, Hars1, Hccs, Hdc, Hdhd3, Helz2, Hes6, Hey1, Hhex, Higd1a, Hltf, Hmgcs1, Hnrnpdl, Hnrnpm, Hpgds, Hsd17b6, Hspa13,
Hspb6, Hyal3, Hycc2, Ica1, Idh3a, Ifgga2l1, Ifi44l, Ifit2, Igg-2a, Igtp, Il1rap, Il33, Insig2, Iqgap1, Irf6, IRGM1, Irgm2, Irs3, Islr, Itga6, Itgal, Itpr1, Jam2, Kank2, Khdrbs3,
Khnyn, Kif21a, Kifc2, Klf12, Kpna1, Lamc1, Lasp1, Lcp1, Ldaf1, Ldb2, Leng1, Lgalsl, Lhfpl2, Limch1, Lims2, Lin7a, Lman1, Lmbr1, LOC100909491, LOC100912041, LOC100912093, LOC102546432, LOC102547700, LOC102550606, LOC501038,
Lrat, Lrp3, Lrrc59, Lrrfip1, Lsm8, Lss, Ltv1, Lyrm9, Lyst, Macir, Magee1, Magi3, Map4k4, Mblac1, Mbnl2, Mcm4, Mcm6, Mcrip2, Mdfic, Me1, Mecom, Miga2, Mis18a, Mov10, Mrpl47,
Mrs2, Msh3, Msmo1, Mturn, Mtx3, Mvd, Myc, Myl4, Myo1b, NAIP3, Nav2, Ndst1, Ndufaf4, Nectin3, Ninj2, Nnmt, Nol6, Nol8, Nr1i2, Nrbp2, Nrp1, Nsdhl, Ntng1, Nudcd1, Nudt4,
Nus1, Oaz2, Omd, Os9, Otub2, P2rx7, P2ry14, Pa2g4, Pabpc1l2a, Pabpn1, Pak1ip1, Parp14, Paxip1, Pcsk9, Pde4dip, Pde8a, Pdlim1, Pex11a, Pfkfb1, Pgpep1, Phldb2, Pla2g12a, Pla2g2d, Pla2g4a, Pld1,
Plek, Plin5, Plpbp, Plxna2, Pm20d2, Pnisr, Pnn, Pnpla3, Pofut2, Pola1, Pold3, Polg2, Popdc2, Pparg, Ppcs, Ppfibp2, Ppif, Ppil4, Ppm1k, Ppm1l, Ppp1r3b, Ppp1r9b, Preb, Prelid3b, Prkcb,
Prkra, Prmt2ip, Prxl2c, Psat1, Psd3, Ptdss2, Ptgfr, Ptgs1, Ptpn21, Ptprf, Pxdn, Pxylp1, Pycard, Qrich1, Qrsl1, R3hdm2, Rab30, Rabep1, Rabgap1, Rad17, Ralgps2, Rapgef4, Raph1, Rarb, Rarres1,
Rb1, Rbm8a, Rcan2, Rcbtb1, Rcbtb2, Retreg1, RGD1559600, Rhof, Rnf126, Rnf141, Rnf8, Rnmt, Rwdd3, Scly, Scnm1, Scrn3, Sdr39u1, Sds, Sdsl, Sec22b, Sec23b, Sec24d, Selenos, Serpinb9, Sgf29,
Sgpl1, Sh2d4a, Sh3gl3, Sh3yl1, Shank2, Shf, Shld2, Slain2, Slc13a4, Slc13a5, Slc16a10, Slc17a2, Slc17a3, Rfc1, Slc19a2, Slc22a25, Slc22a5, Slc25a15, Slc26a8, Slc34a2, Slc35b1, Slc35b4, Slc35e1, Slc38a7, Slc39a10,
Slc41a3, Slc49a4, Slc4a1ap, Slc6a9, Slc7a5, Slc7a7, Slc9a9, Smc6, Snx11, Snx21, Socs2, Spag9, Spata13, Spink1, Spon2, Sqstm1, Srgap2, St3gal1, St3gal6, Stambpl1, Stard10, Stard13, Stard4, Stk10, Stx2,
Supt20h, Swsap1, Syne1, Synpo, Sys1, Tada2b, Tap1, Tbc1d15, Tceal1, Tcf7l2, TCPM1, Tdo2, Tent2, Tent5a, Terf1, Tgm2, Them4, Thnsl1, Thrb, Ticam1, Timm10, Timm17a, Timm8a1, Timm9, Tmcc3,
Tmed3, Tmem100, Tmem161b, Tmem178a, Tmem248, Tmem39a, Tmem86a, Tnfaip8l1, Tnfrsf1b, Tom1l2, Tomt, Tp53i11, Tp53i13, Tppp, Trabd, Trio, Trip6, Trmt61a, Tspyl2, Ttc8, Ttpal, Tuba4a, Tubb2a, Tubb5, Uba5,
Ubac1, Ube2g2, Ubr7, Ubtd2, Ufl1, Unc119, Usp28, Vamp2, Vegfb, Vmac, Wasl, Wdr43, Wdr91, Whamm, Wwc1, Yeats4, Zbtb4, Zfhx3, Zfp385a, Zfp467, Zfp800, Zfpm1, ZNF25
